Gene set: CRCGN012_HEPG2_24H:D13
Species: Homo sapiens
Database: Harmonizome dataset Carcinogenome Chemical Perturbation Carcinogenicity Signatures
Description: phenol 38.8 um perturbation at 24 h in HEPG2 (Carcinogenome)
Set type: small molecule perturbation
Association: gene-small molecule perturbation associations by differential expression of gene following small molecule perturbation
Measurement: gene expression by L1000 assay

Increased expression (31):
- E2F2 (E2F transcription factor 2)
- INPP4B (inositol polyphosphate-4-phosphatase type II B)
- CSK (C-terminal Src kinase)
- SNAP25 (synaptosome associated protein 25)
- TIAM1 (TIAM Rac1 associated GEF 1)
- CARMIL1 (capping protein regulator and myosin 1 linker 1)
- NFATC4 (nuclear factor of activated T cells 4)
- P4HTM (prolyl 4-hydroxylase, transmembrane)
- STIMATE (STIM activating enhancer)
- AMDHD2 (amidohydrolase domain containing 2)
- CBR3 (carbonyl reductase 3)
- CHMP6 (charged multivesicular body protein 6)
- PFKL (phosphofructokinase, liver type)
- SRC (SRC proto-oncogene, non-receptor tyrosine kinase)
- CD244 (CD244 molecule)
- IKBKE (inhibitor of nuclear factor kappa B kinase subunit epsilon)
- IKZF1 (IKAROS family zinc finger 1)
- NUDT9 (nudix hydrolase 9)
- NOSIP (nitric oxide synthase interacting protein)
- APBA1 (amyloid beta precursor protein binding family A member 1)
- SMARCD2 (SWI/SNF related BAF chromatin remodeling complex subunit D2)
- MAP7 (microtubule associated protein 7)
- NOX5 (NADPH oxidase 5)
- CYCS (cytochrome c, somatic)
- KCNJ6 (potassium inwardly rectifying channel subfamily J member 6)
- LEFTY2 (left-right determination factor 2)
- FGF1 (fibroblast growth factor 1)
- CACNA1D (calcium voltage-gated channel subunit alpha1 D)
- PLAC1 (placenta associated 1)
- WNT2 (Wnt family member 2)
- TMEM121 (transmembrane protein 121)

Decreased expression (24):
- ST6GALNAC2 (ST6 N-acetylgalactosaminide alpha-2,6-sialyltransferase 2)
- TLCD3A (TLC domain containing 3A)
- VAT1 (vesicle amine transport 1)
- DNTTIP2 (deoxynucleotidyltransferase terminal interacting protein 2)
- CNDP2 (carnosine dipeptidase 2)
- IARS2 (isoleucyl-tRNA synthetase 2, mitochondrial)
- MAP4K4 (mitogen-activated protein kinase kinase kinase kinase 4)
- CCNB2 (cyclin B2)
- TM9SF3 (transmembrane 9 superfamily member 3)
- FIS1 (fission, mitochondrial 1)
- DNAJA3 (DnaJ heat shock protein family (Hsp40) member A3)
- ZNF586 (zinc finger protein 586)
- OXA1L (OXA1L mitochondrial inner membrane insertase)
- CASP7 (caspase 7)
- RAB13 (RAB13, member RAS oncogene family)
- ELAC2 (elaC ribonuclease Z 2)
- RAI14 (retinoic acid induced 14)
- PCNA (proliferating cell nuclear antigen)
- DUSP11 (dual specificity phosphatase 11)
- RHEB (Ras homolog, mTORC1 binding)
- GNA11 (G protein subunit alpha 11)
- GNAS (GNAS complex locus)
- HSD17B11 (hydroxysteroid 17-beta dehydrogenase 11)
- PPP2R3A (protein phosphatase 2 regulatory subunit B''alpha)
